PPFIA1
Homo sapiens, Enrichr library LINCS L1000 CRISPR KO Consensus Sigs

Set type: genes differentially expressed after knockdown, knockout, mutation or overexpression of the named gene
Resource: https://maayanlab.cloud/sigcom-lincs/#/Download

Up-regulated or higher (247):
KRT17, PRKCSH, SLCO3A1, TNNC1, RGL1, ENG, SNAI2, PDLIM3, IGFBP2, LMNA, MUC16, AGAP1, NCAM1, KRAS, ZNF91, SCGB2A1, LGR5, MARCKSL1, DOK5, DYNC1LI2, PXDN, WT1, MSLN, RPS4Y1, GOLGA8A,
LTBP3, KRT19, PUF60, C1QA, SETBP1, MAGEA3, CHGB, RGS13, CH25H, C3, PTN, QPCT, AQP3, FXYD5, DLK1, RYBP, WFS1, MMP10, KLF5, ACTG2, FOSL2, RTN2, FBXW12, PRUNE2, POLR2I,
CHI3L1, IL1R1, PEG10, ADI1, CXCL5, RFXANK, ADAMTS1, IFITM3, AK1, BIN1, PPP1R14B, BAMBI, GAS1, DIPK1A, OBSL1, RAP1GAP, FCGR2A, MBP, MB, TNNT1, TLE5, AUTS2, SELENBP1, MXRA7, GDF15,
MPRIP, MMP7, HLA-DQA1, TMOD1, IL1B, DHRS2, UCP2, SPRY2, FZD10, TBCB, KRT23, TNNI2, NOTCH1, CSRP1, SMTN, ABHD17A, NRCAM, TRIM28, CKM, PEG3, TPPP3, SNRNP70, TRIM29, PLAT, ISLR,
KLHL41, FAM107A, TRIP6, RYR1, KEAP1, PKM, KIF5B, BCAM, SLC75A1, CYP4B1, NDRG2, ZNF264, SLC39A8, TSPAN4, SLCO2B1, PLEKHA5, ALOX5, FKBP2, GAS6, SPON2, CFB, TNNC2, FMOD, MT1X, KRT14,
C1R, ACTN4, CHP1, RBPMS, TNFRSF1A, DES, BGN, SLPI, FNDC3B, MAEA, MIF, CBS, REEP1, PMP22, CCL20, ZIC1, MYBPC1, MNAT1, NEFM, FCGBP, TGFBI, ACTA1, GAREM1, CD9, TPI1,
CP, GPX2, SERPINE2, SLN, VCAM1, CADM1, LAMA5, LRP10, SMPX, CX3CR1, RBPJ, RNPS1, AGT, ACTC1, STC1, RAB8A, PCNA, ASS1, KRT7, NNMT, ACADVL, CLU, VEGFA, TUBA4A, INHBA,
C1QB, SMAD7, STUB1, RTN1, MYL1, S100A8, RNASE1, CCL4, ELN, CFI, REX1BD, ENO3, FTH1, EPHX1, LYPD1, MPPED2, SAMSN1, ALDH3A1, ATP5F1D, QPRT, LIMCH1, LOXL2, FBN2, RFTN1, CPM,
SLC7A11, DCHS1, COL16A1, ECM1, MCM5, JUP, MAGEA6, MYBPC2, C1S, VSIG4, ALOX5AP, PLXND1, ID1, ZBED2, PENK, SEMA4C, NUPR1, FRS2, WFDC2, AOPEP, CDH6, GRIA2, FOLR1, PIP, AMIGO2,
PCSK1, SLC25A13, POLR2E, BRD4, PCP4, FLNC, SCG5, PPP1R3C, KCNK3, COL9A3, CXCL1, MMP2, TMSB15A, NUCB1, CHST1, SORBS2, TIMP1, SCGB1D2, GPM6A, GNA11, OXA1L, KRT18

Down-regulated or lower (242):
TUBB2A GDE1 FBXO28 CANX FUBP1 ARHGAP15 MSMO1 CARD8 UBE2E3 PAK2 TBL1XR1 LXN PAQR3 NDC1 CCP110 SELL ZFAND5 SIRT3 PJA2 SPTSSA NOTCH2 FHL1 AKR1C3 PF4 ARL6IP5
MARF1 SLC1A1 RPS26 PNMA1 CLMN IFIT5 TRAM1 ALDH9A1 SORL1 RHCG RAB4A SEH1L STEAP1 CNIH4 TMC5 RDH11 PLEKHF2 RB1 PLCL2 EAF2 GPA33 RIPOR2 AHNAK SERPINA3 EFEMP1
IL6ST EAPP MCTP1 SNRK CHMP5 RNF38 ADA2 GM2A COL5A2 GDI2 FGR OAS1 KLF10 CORO1C PUM2 RAB25 STK39 CCR7 SAMD9 VNN1 ACSL4 MRTFB DCUN1D1 TMEM38B TLK1
AIDA IDH3A ADH1B LGALS2 CAV2 PPBP GNPTAB S100A7 CNOT8 SFTPA2 IFIT1 CDCA4 ZFP36L2 HTATIP2 ERAP2 GCA GEM NRN1 TJP2 HILPDA ALDH5A1 TBC1D31 CLIP1 CHIT1 LTBP1
RAB11FIP1 RGCC FOXN3 CD48 CXCL13 IFIH1 NLRP2 CMPK1 CLDN8 OAS3 ARL4A TRIP12 TMEM135 MS4A1 CEP68 NFIB ANKRD28 DCTN4 LTA4H B4GALT6 INSIG1 BIRC3 NCK1 GULP1 RMND5A
AP1S2 TMT1A AFF1 MXI1 PIP5K1B SORD ATP5F1C TAOK3 TSNAX LPXN MATR3 ME2 TSC22D3 VPS28 SERPINB9 GNAQ ADGRE1 STX3 PSIP1 FABP4 SRC SQLE PAK1 RNF11 SLC25A46
IFI44 MYO1B SERTAD2 KIF18A HOXA10 ECT2 DDHD2 HPRT1 MEX3C NFKBIE MREG TBC1D9 SFRP1 ASCL1 TXNIP ZNF267 MS4A12 FMO2 MRS2 FZD6 LAMP3 VCAN PDGFC ABHD4 ZBTB18
PPP3CA CLDND1 F5 OAS2 SLC6A14 OGA JADE3 POSTN IL1RN SEL1L PPP3CB STK10 SCP2 CA4 OPN3 NUDT21 RPL39L RCAN1 COL15A1 DHRS9 CAPRIN1 ATAD2 SET CALD1 MCL1
MX1 ZNF589 RAD23B TRIM22 IDE CD36 FBXW2 IARS2 SRSF1 IFI44L KCTD12 CRLF3 SRPX PLS1 CTSZ IL2RG HERC5 RSAD2 CHD1 DIAPH2 GCH1 NPM1 HAL SPINK2 MAT2B
ITPR1 RASA4 PANK3 ERO1A KRCC1 NUDT11 DHCR24 PGD CHPT1 CRYBG1 SCD ARL6IP1 TSPYL1 CKS2 DCP2 CHEK1 UPF2
